Set: D-609
Species: Homo sapiens
Database: Enrichr library LINCS L1000 Chem Pert Consensus Sigs
Set type: genes differentially expressed after treatment with a drug or compound
Resource: https://maayanlab.cloud/sigcom-lincs/#/Download

Up-regulated or higher (245):
GCLM, RTL8C, EIF3B, CAB39, TOP1, PSCA, FOXG1, NRP1, HNRNPM, MRPL12, SOCS2, CBX6, BICC1, RAF1, PTGES, TSPYL5, TCEAL9, KPNA3, EFHD2, GTF3C1, TWF1, KCNN2, ESPL1, MMP11, FGF14,
PCGF3, YTHDF1, PLIN1, NCAPD3, PLAU, GNAS, ADIPOQ, AP2S1, ASPH, PLXNC1, CDKN2C, COL15A1, COL6A2, NUAK1, DEF8, TBC1D8, GNG10, MYBL1, IMPA1, ELK3, PFKM, NETO2, PEG10, COL5A1, STIP1,
CLGN, PDP1, LIMA1, SIX1, COL3A1, TAX1BP3, ALDH2, GEM, THY1, NSMAF, POLE, GGA1, RAB5IF, PKD2, DLD, MSMB, GOLGA8A, WIPF1, NUDT1, ANGPT2, EXT1, DBF4, IDH3A, FASN, PNMA1,
G0S2, NID2, HOXB7, GRWD1, AURKB, PACSIN2, TCF4, RBM26, KIF18B, TMEM165, EIF4G3, PPARG, UBE2S, DNMT3B, MCM5, SRPX, DPT, DLGAP5, NOC2L, DIPK1A, FHOD3, PRELID3B, MARCKS, CTSK, RRP12,
PPP2R1B, HSD17B2, SMARCA1, CDC20, SRM, SNX7, MAGEA12, SOX11, CD40, MAP3K5, COPS7A, FST, LOXL2, SPC25, E2F8, PXDN, FABP5, ANGPTL4, SPON2, COL6A1, FBXO5, BMI1, SHCBP1, ANPEP, CDCP1,
FOXA1, MAGEA3, SRI, ALDH3A1, ITGB5, MAGEA6, RRM2, TFPI2, ANXA10, NVL, GAL, DICER1, BEX3, SCAF4, PHTF2, ABCE1, INHBB, BTBD3, STK10, WASF1, CRISPLD2, TCL1A, ATMIN, CENPM, CLTC,
RHOBTB3, RANGAP1, SRP54, BCLAF1, GREM1, ATP6V1D, NXN, MEIS2, SON, SUPT16H, SNRPB, CXCL9, SRSF6, CNN3, VCAM1, TIMM13, NOL11, THBS2, P4HTM, RFTN1, UBE2E3, CXCL1, NBL1, ADO, FSD1,
MRPS12, DEPDC1, PRKAR2B, ZEB1, RNF167, ADH1B, BDNF, CD36, GNA11, MAEA, VRK1, FABP4, HSPH1, MAGEB2, PLAT, CILP, KIF14, FBXO21, NDN, FAM3C, LBR, SEMA3C, NCAPH, TOP2B, DEGS1,
VPREB3, ZBED5, COA3, PDGFRA, MCM10, RBX1, FBXO28, CXCL8, AURKA, SLC20A1, ACTG2, GNG11, IGFBP4, ADAM9, NR2F1, TPST1, FAIM, AKR7A2, SPRED2, B4GALT5, TMEM158, SEC23A, GTSE1, DSE, USP22,
RTN2, PAPOLA, STK39, POLE2, MPRIP, TACC3, BAD, TIMP3, PNN, CCL19, IPO5, LGR4, MBOAT7, ATP13A3, TUBB4B, MGAT2, ARIH2, CDCA3, FAP, SNAI2

Down-regulated or lower (246):
AAMDC, ABCA3, ABLIM1, ACKR3, ADCY9, ADIRF, AFF1, AKR1C3, ALOX5AP, AMACR, ANXA2, AOC1, AOPEP, AQP1, AQP3, ARHGEF3, ARL4A, ASS1, ATF3, BAMBI, BCL2A1, BEX1, BMP4, BMP6, BRD2,
BTG1, BTG2, C3AR1, CARMIL1, CCNG1, CD14, CEACAM5, CEACAM6, CFB, CFI, CHI3L2, CHN2, CLDN10, CLIC4, CLU, COLGALT2, CPA3, CRABP1, CREB3L2, CRIP1, CRYAB, CSNK2A2, CST3, CXADR, CXCL14,
CYB561, CYP1A1, CYP1A2, DAPK1, DAXX, DDIT3, DIXDC1, DLK1, DNAJB2, DNAJB9, DNAJC12, DOK5, DSG3, DSP, EFNA1, ENO2, ERBB2, ERP44, ESR1, F13A1, F8, FAXDC2, FCGBP, FCGR2A, FLNA,
FMOD, FOLR1, FOSL2, FXYD3, GAB2, GABARAPL1, GADD45B, GNAQ, GPM6B, GRIA2, GSTZ1, HBB, HBP1, HCFC1R1, HERPUD1, HSPA5, ID4, IFI27, IFI30, IFI44L, IFIT3, IFITM1, IGBP1, IL15, IL33R,
IMPA2, IPO13, IRF6, ISG20, JAK2, JUP, KANK1, KBTBD11, KDM3A, KLF2, KLF5, KLF6, KLF7, KLHL24, KLK10, KLK6, KRT1, KRT6B, LAMA3, LAMC2, LAMP3, LBH, LEF1, LGALS3, LGALS3BP,
LMO3, LRRFIP1, LRRN3, LTBP1, LY86, MAB21L2, MAFB, MAGED2, MAP2K5, MGP, MMP1, MMP12, MS4A4A, MSLN, MT1F, MT1X, MTMR11, MTUS1, MXI1, NDRG1, NEBL, NEDD9, NFATC3, NINJ1, NMRK1,
NTRK2, OAS2, OAS3, OPHN1, OPTN, P2RX4, PAK1, PCK2, PDCD4, PDIA3, PDZK1IP1, PELI1, PELI2, PI3, PIK3IP1, PNRC1, POLR1D, PPIB, PRSS16, PRSS21, PRUNE2, QPRT, RAPGEF5, RBM34, REL,
RELN, RHOB, RNASE1, RNASET2, RNF128, RPL36, RRAS, RUBCNL, S100A12, S100A14, S100A7, S100A9, SAMSN1, SAP30, SAT1, SCD5, SELENBP1, SELENOP, SEMA3B, SERPINA1, SERPINA3, SERPINB1, SERPINB5, SH3YL1, SINHCAF,
SLC12A2, SLC1A1, SLC26A2, SLC2A3, SLC39A8, SLC67A1, SLPI, SMAD3, SMAD6, SNCA, SOX9, SPINT2, SPP1, SSBP2, STAT6, STK26, STK38L, STOM, SULT1A1, SYBU, SYNE2, SYT1, TCTN2, TENM1, TFF3,
TKT, TLR4, TNF, TNFSF10, TNNT1, TOMM20, TPD52L1, TRH, TRIM22, TRIM29, TRPS1, UBXN7, VAMP8, VEGFA, VSIG4, VSNL1, WFDC1, WIF1, XBP1, ZMAT3, ZNF91
